Set: FEV
Species: Homo sapiens
Database: Harmonizome dataset CM4AI KOLF21J CRISPRi Gene Perturbation Atlas
Description: FEV (ETS oncogene family). This gene belongs to the ETS transcription factor family. ETS family members have a highly conserved 85-amino acid ETS domain that binds purine-rich DNA sequences. The alanine-rich C-terminus of this gene indicates that it may act as a transcription repressor. This gene is exclusively expressed in neurons of the central serotonin (5-HT) system, a system implicated in the pathogeny of such psychiatric diseases as depression, anxiety, and eating disorders. In some types of Ewing tumors, this gene is fused to the Ewing sarcoma (EWS) gene following chromosome translocations. [provided by RefSeq, Jul 2008] (NCBI Entrez Gene Database, 54738)
Set type: gene perturbation
Association: gene-gene perturbation associations by differential expression of gene A following perturbation of gene B
Measurement: gene expression by RNA-seq

Increased expression (260):
MST1, SELE, TLE6, PCDHB12, AKR1C2, DHRS9, OTOP2, MYO3B, TAL2, CD300LF, SFRP4, SPI1, RAPSN, KCNRG, TBC1D26, SLC7A9, ELFN2, GMNC, PCDHA6, SLC5A9, NPAP1, CA1, LYLDT1, IL1R2, GNG13,
IL6, BMP5, BLNK, MAGED4, MYH13, GALNT15, CCR8, HMX1, SPACA7, LOC105378220, FMR1NB, GPR17, ISX, HEPN1, CYP3A43, FAM107A, CIB4, BIN2, RAB7B, TMEM88, AOC1, OOSP1, TDO2, RNASE7, CLEC2A,
GRM6, NPR3, ABRA, PRG2, SLC51B, TMEM72, PEPD, ADGRE3, GNLY, TRIM15, MAGEA2, CD163, CD160, PDYN, ZBTB42, FAM167A, FGD2, IL36G, LOC124900192, HNF4A, SRL, TSSK4, TMPRSS11F, CD274, SPOCK2,
SLC25A41, TUBA3D, CD48, GIMAP1, GIMAP4, SPINT3, DMRTC1B, CD79A, BSX, GNAT3, MYCT1, OLIG3, ZNF560, TNFRSF14, AADACL3, PTH2, PAX2, PAX7, THPO, TYRP1, ELAVL4, KAZALD1, LRRC15, FLACC1, BSPH1,
ITGB6, ZC3H12D, RBM24, VXN, MYMK, MAGED4B, MINAR2, ZFP92, CALHM1, CPA2, HUS1B, CRHR1, WNT7B, TLE7, PPP1R14C, CLXN, P2RX2, CRHBP, PRSS38, KLHDC1, KCNA5, CIMAP1D, IL26, ARHGAP40, CIMIP7,
CCDC70, CIMIP2C, CIMAP2, LDLRAD2, SLC25A31, LYZ, OTOP3, PRTN3, H4C15, UBXN10, LOC124903372, AKR7A3, CSDC2, CCNI2, CFI, MKRN3, LCP2, CALML5, ARL14, ZNF474, DNAAF1, OR3A1, KRT17, RD3, PHOSPHO1,
RPA4, AGR2, CSAG1, GPBAR1, ASAH2, PDC, ADGRF5, FMO1, TECRL, BATF2, PCDHGB4, TFAP2A, RBMXL3, CXCR2, LCT, OR10H5, EFCAB3, KCNK7, MYH6, ADGRA1, FNDC9, A3GALT2, KLHL6, IL21R, DNAH12,
XPO4, MYL7, NFIX, ATP9B, CPAMD8, MYO5B, PTN, KLHL32, IKBKE, SLC18A2, PRMT9, RNF19A, SLC35E3, UBE2E2, SMIM10, INAFM2, RPRML, ZBTB1, MAGIX, ADGRD1, TRIL, GLS, TTBK2, CAPS, FAM3B,
SLC28A2, LMO7, ACSBG2, SEMA4B, AOC3, GDPD3, DTNB, ATP23, SLC35H1, PHLDA3, HOGA1, SYT12, EPM2AIP1, ZNF614, PCGF3, SLC45A3, CORO1A, THUMPD1, MAP3K12, TTC17, PALS2, XRN1, PRKAA1, ERICH1, C19orf53,
ZNF112, MNT, WWC1, NANOGP8, TAF6L, SS18L1, SHLD3, INPP5F, MCM7, NTM, FBXL14, AKAP8, ADCY2, PCDH15, STAM2, BRI3BP, MET, NRXN3, XIAP, ANLN, SLC22A31, SDR42E1, HSF5, LDLRAD4, CPLX1,
FPR3, ERFE, ITGA11, CA4, KLRB1, LIME1, CRHR2, ZNF319, MLPH, CROCC

Decreased expression (130):
- SLC12A1 (solute carrier family 12 member 1)
- NCAN (neurocan)
- PRADC1 (protease associated domain containing 1)
- LHCGR (luteinizing hormone/choriogonadotropin receptor)
- GABRR1 (gamma-aminobutyric acid type A receptor subunit rho1)
- LXN (latexin)
- SFN (stratifin)
- GCAT (glycine C-acetyltransferase)
- TNFSF9 (TNF superfamily member 9)
- FOXD1 (forkhead box D1)
- STRIT1 (small transmembrane regulator of ion transport 1)
- ISLR2 (immunoglobulin superfamily containing leucine rich repeat 2)
- MAP3K6 (mitogen-activated protein kinase kinase kinase 6)
- KCNH3 (potassium voltage-gated channel subfamily H member 3)
- TIGD3 (tigger transposable element derived 3)
- CD1D (CD1d molecule)
- LRPAP1 (LDL receptor related protein associated protein 1)
- GNA11 (G protein subunit alpha 11)
- ABCA13 (ATP binding cassette subfamily A member 13)
- ANKRD34A (ankyrin repeat domain 34A)
- NCR3LG1 (natural killer cell cytotoxicity receptor 3 ligand 1)
- FOXJ1 (forkhead box J1)
- PRR29 (proline rich 29)
- CLCN1 (chloride voltage-gated channel 1)
- NXPH3 (neurexophilin 3)
- KCTD21 (potassium channel tetramerization domain containing 21)
- C11orf42 (chromosome 11 open reading frame 42)
- ACSL6 (acyl-CoA synthetase long chain family member 6)
- LHX2 (LIM homeobox 2)
- MESP1 (mesoderm posterior bHLH transcription factor 1)
- HNRNPDL (heterogeneous nuclear ribonucleoprotein D like)
- SMTNL1 (smoothelin like 1)
- CRACDL (CRACD like)
- DHFR2 (dihydrofolate reductase 2)
- OTP (orthopedia homeobox)
- LRRC8C-DT (LRRC8C divergent transcript)
- SDR16C5 (short chain dehydrogenase/reductase family 16C member 5)
- OAS3 (2'-5'-oligoadenylate synthetase 3)
- VWA8 (von Willebrand factor A domain containing 8)
- C2CD4C (C2 calcium dependent domain containing 4C)
- ADRA2B (adrenoceptor alpha 2B)
- SUMO1 (small ubiquitin like modifier 1)
- CHCHD1 (coiled-coil-helix-coiled-coil-helix domain containing 1)
- TMEM120A (transmembrane protein 120A)
- MRPS2 (mitochondrial ribosomal protein S2)
- DBNL (drebrin like)
- FZD2 (frizzled class receptor 2)
- CLDN10 (claudin 10)
- NBPF1 (NBPF member 1)
- ZNF862 (zinc finger protein 862)
- MAFF (MAF bZIP transcription factor F)
- RPS29 (ribosomal protein S29)
- EIF3M (eukaryotic translation initiation factor 3 subunit M)
- LRR1 (leucine rich repeat protein 1)
- ZNF404 (zinc finger protein 404)
- LGALS8 (galectin 8)
- ADAMTSL4 (ADAMTS like 4)
- MARK1 (microtubule affinity regulating kinase 1)
- CRABP2 (cellular retinoic acid binding protein 2)
- MORF4L2 (mortality factor 4 like 2)
- POLR3A (RNA polymerase III subunit A)
- ACAT1 (acetyl-CoA acetyltransferase 1)
- EIF5B (eukaryotic translation initiation factor 5B)
- PSMD7 (proteasome 26S subunit, non-ATPase 7)
- FANCM (FA complementation group M)
- RREB1 (ras responsive element binding protein 1)
- DYRK4 (dual specificity tyrosine phosphorylation regulated kinase 4)
- H2BC14 (H2B clustered histone 14)
- PPM1A (protein phosphatase, Mg2+/Mn2+ dependent 1A)
- SKP2 (S-phase kinase associated protein 2)
- GALT (galactose-1-phosphate uridylyltransferase)
- TRIM25 (tripartite motif containing 25)
- COL9A3 (collagen type IX alpha 3 chain)
- NDUFA3 (NADH:ubiquinone oxidoreductase subunit A3)
- PTCD1 (pentatricopeptide repeat domain 1)
- TOMM22 (translocase of outer mitochondrial membrane 22)
- MAGOH (mago homolog, exon junction complex subunit)
- IQSEC3 (IQ motif and Sec7 domain ArfGEF 3)
- RBP2 (retinol binding protein 2)
- MPZ (myelin protein zero)
- MYH2 (myosin heavy chain 2)
- AK8 (adenylate kinase 8)
- MRPL14 (mitochondrial ribosomal protein L14)
- PPP2R5C (protein phosphatase 2 regulatory subunit B'gamma)
- COX7B (cytochrome c oxidase subunit 7B)
- PEX6 (peroxisomal biogenesis factor 6)
- TKT (transketolase)
- C18orf32 (chromosome 18 open reading frame 32)
- EGF (epidermal growth factor)
- PKLR (pyruvate kinase L/R)
- CNTD1 (cyclin N-terminal domain containing 1)
- COX16 (cytochrome c oxidase assembly factor COX16)
- MBP (myelin basic protein)
- NAGS (N-acetylglutamate synthase)
- PYGM (glycogen phosphorylase, muscle associated)
- PCDHGC3 (protocadherin gamma subfamily C, 3)
- LMNB2 (lamin B2)
- IARS2 (isoleucyl-tRNA synthetase 2, mitochondrial)
- TXN (thioredoxin)
- ANO8 (anoctamin 8)
- BCL2L14 (BCL2 like 14)
- HINT1 (histidine triad nucleotide binding protein 1)
- LSM4 (LSM4 homolog, U6 small nuclear RNA and mRNA degradation associated)
- CASZ1 (castor zinc finger 1)
- ANKRD31 (ankyrin repeat domain 31)
- LENG9 (leukocyte receptor cluster member 9)
- PLEKHD1 (pleckstrin homology and coiled-coil domain containing D1)
- TAPBPL (TAP binding protein like)
- PCP4L1 (Purkinje cell protein 4 like 1)
- JAKMIP3 (Janus kinase and microtubule interacting protein 3)
- SCT (secretin)
- RAB27A (RAB27A, member RAS oncogene family)
- HMCES (5-hydroxymethylcytosine binding, ES cell specific)
- PRPS1 (phosphoribosyl pyrophosphate synthetase 1)
- IFT88 (intraflagellar transport 88)
- SMIM1 (small integral membrane protein 1 (Vel blood group))
- SUCLG1 (succinate-CoA ligase GDP/ADP-forming subunit alpha)
- CCT7 (chaperonin containing TCP1 subunit 7)
- RPL12 (ribosomal protein L12)
- DNAI1 (dynein axonemal intermediate chain 1)
- AP2A1 (adaptor related protein complex 2 subunit alpha 1)
- MFSD6 (major facilitator superfamily domain containing 6)
- MAGEF1 (MAGE family member F1)
- TSPYL5 (TSPY like 5)
- MFSD6L (major facilitator superfamily domain containing 6 like)
- PMAIP1 (phorbol-12-myristate-13-acetate-induced protein 1)
- NOMO3 (NODAL modulator 3)
- TM9SF4 (transmembrane 9 superfamily member 4)
- UBE2Q1 (ubiquitin conjugating enzyme E2 Q1)
- TMEM9B (TMEM9 domain family member B)
